Gene list: Streptococcus pneumoniae D39_human_pharyngeal epithelial cells_GDS3041_microbe:14
Species: Homo sapiens
Database: Enrichr library Microbe Perturbations from GEO
Study: GDS3041
Set type: genes differentially expressed after infection
Resource: http://www.ncbi.nlm.nih.gov/geo/

Up-regulated or higher (140):
- ACTB (actin beta)
- ACTG1 (actin gamma 1)
- AKR1C2 (aldo-keto reductase family 1 member C2)
- ALDH1A3 (aldehyde dehydrogenase 1 family member A3)
- ALDOA (aldolase, fructose-bisphosphate A)
- ANXA2 (annexin A2)
- ARPC1A (actin related protein 2/3 complex subunit 1A)
- ASNS (asparagine synthetase (glutamine-hydrolyzing))
- BANF1 (barrier to autointegration nuclear assembly factor 1)
- BIK (BCL2 interacting killer)
- CALM2 (calmodulin 2)
- CAV1 (caveolin 1)
- CCT4 (chaperonin containing TCP1 subunit 4)
- CCT5 (chaperonin containing TCP1 subunit 5)
- CD59 (CD59 molecule (CD59 blood group))
- CEBPB (CCAAT enhancer binding protein beta)
- CFL1 (cofilin 1)
- CHCHD2 (coiled-coil-helix-coiled-coil-helix domain containing 2)
- CLIC1 (CLIC family member 1)
- CTSH (cathepsin H)
- CXCL1 (C-X-C motif chemokine ligand 1)
- CXCL8 (C-X-C motif chemokine ligand 8)
- CYC1 (cytochrome c1)
- CYP1A1 (cytochrome P450 family 1 subfamily A member 1)
- CYP1B1 (cytochrome P450 family 1 subfamily B member 1)
- DAZAP2 (DAZ associated protein 2)
- DCAF6 (DDB1 and CUL4 associated factor 6)
- DDIT4 (DNA damage inducible transcript 4)
- EEF1G (eukaryotic translation elongation factor 1 gamma)
- EFNA1 (ephrin A1)
- EGR1 (early growth response 1)
- EIF3CL (eukaryotic translation initiation factor 3 subunit C like)
- EIF3H (eukaryotic translation initiation factor 3 subunit H)
- EIF4A1 (eukaryotic translation initiation factor 4A1)
- ENO1 (enolase 1)
- FAU (FAU ubiquitin like and ribosomal protein S30 fusion)
- FGFBP1 (fibroblast growth factor binding protein 1)
- FTH1 (ferritin heavy chain 1)
- GAPDH (glyceraldehyde-3-phosphate dehydrogenase)
- GLO1 (glyoxalase I)
- GSTP1 (glutathione S-transferase pi 1)
- H3-3B (H3.3 histone B)
- HSPA8 (heat shock protein family A (Hsp70) member 8)
- HSPB1 (heat shock protein family B (small) member 1)
- HUWE1 (HECT, UBA and WWE domain containing E3 ubiquitin protein ligase 1)
- IER2 (immediate early response 2)
- IER3 (immediate early response 3)
- IGFBP3 (insulin like growth factor binding protein 3)
- IRF2BPL (interferon regulatory factor 2 binding protein like)
- KRT18 (keratin 18)
- LDHA (lactate dehydrogenase A)
- LGALS1 (galectin 1)
- MDH1 (malate dehydrogenase 1)
- MIF (macrophage migration inhibitory factor)
- MMP10 (matrix metallopeptidase 10)
- MMP13 (matrix metallopeptidase 13)
- MT-CO1 (mitochondrially encoded cytochrome c oxidase I)
- MT-ND3 (mitochondrially encoded NADH dehydrogenase 3)
- MT2A (metallothionein 2A)
- NFKBIA (NFKB inhibitor alpha)
- NFKBIZ (NFKB inhibitor zeta)
- PABPC1 (poly(A) binding protein cytoplasmic 1)
- PABPC3 (poly(A) binding protein cytoplasmic 3)
- PFN2 (profilin 2)
- PHB2 (prohibitin 2)
- PLAU (plasminogen activator, urokinase)
- PPIA (peptidylprolyl isomerase A)
- PPP1CA (protein phosphatase 1 catalytic subunit alpha)
- PRDX1 (peroxiredoxin 1)
- PSMA1 (proteasome 20S subunit alpha 1)
- PSMA6 (proteasome 20S subunit alpha 6)
- PSMB3 (proteasome 20S subunit beta 3)
- PTGS2 (prostaglandin-endoperoxide synthase 2)
- RACK1 (receptor for activated C kinase 1)
- ROMO1 (reactive oxygen species modulator 1)
- RPL12 (ribosomal protein L12)
- RPL13 (ribosomal protein L13)
- RPL13A (ribosomal protein L13a)
- RPL13AP6 (ribosomal protein L13a pseudogene 6)
- RPL17 (ribosomal protein L17)
- RPL19 (ribosomal protein L19)
- RPL21 (ribosomal protein L21)
- RPL23A (ribosomal protein L23a)
- RPL24 (ribosomal protein L24)
- RPL28 (ribosomal protein L28)
- RPL29 (ribosomal protein L29)
- RPL30 (ribosomal protein L30)
- RPL31 (ribosomal protein L31)
- RPL32 (ribosomal protein L32)
- RPL37A (ribosomal protein L37a)
- RPL4 (ribosomal protein L4)
- RPL41 (ribosomal protein L41)
- RPL7A (ribosomal protein L7a)
- RPL8 (ribosomal protein L8)
- RPL9 (ribosomal protein L9)
- RPLP0 (ribosomal protein lateral stalk subunit P0)
- RPLP0P6 (ribosomal protein lateral stalk subunit P0 pseudogene 6)
- RPS11 (ribosomal protein S11)
- RPS14 (ribosomal protein S14)
- RPS15 (ribosomal protein S15)
- RPS17 (ribosomal protein S17)
- RPS18 (ribosomal protein S18)
- RPS19 (ribosomal protein S19)
- RPS2 (ribosomal protein S2)
- RPS21 (ribosomal protein S21)
- RPS23 (ribosomal protein S23)
- RPS29 (ribosomal protein S29)
- RPS3 (ribosomal protein S3)
- RPS3A (ribosomal protein S3A)
- RPS5 (ribosomal protein S5)
- RPS6 (ribosomal protein S6)
- RPS7 (ribosomal protein S7)
- RPS9 (ribosomal protein S9)
- RPSA (ribosomal protein SA)
- S100A2 (S100 calcium binding protein A2)
- SEMA4B (semaphorin 4B)
- SERF2 (small EDRK-rich factor 2)
- SLC25A3 (solute carrier family 25 member 3)
- SLC25A5 (solute carrier family 25 member 5)
- SLC3A2 (solute carrier family 3 member 2)
- SLC7A5 (solute carrier family 7 member 5)
- SNRPB (small nuclear ribonucleoprotein polypeptides B and B1)
- SNRPD2 (small nuclear ribonucleoprotein D2 polypeptide)
- TAGLN2 (transgelin 2)
- TALDO1 (transaldolase 1)
- TAX1BP3 (Tax1 binding protein 3)
- TFRC (transferrin receptor)
- TIPARP (TCDD inducible poly(ADP-ribose) polymerase)
- TMSB10 (thymosin beta 10)
- TMX2 (thioredoxin related transmembrane protein 2)
- TPT1 (tumor protein, translationally-controlled 1)
- TSKU (tsukushi, small leucine rich proteoglycan)
- TSPAN1 (tetraspanin 1)
- TUBA1B (tubulin alpha 1b)
- TUBA1C (tubulin alpha 1c)
- TUBA4A (tubulin alpha 4a)
- TUBB (tubulin beta class I)
- UBA52 (ubiquitin A-52 residue ribosomal protein fusion product 1)
- UBC (ubiquitin C)
- UQCRQ (ubiquinol-cytochrome c reductase complex III subunit VII)

Down-regulated or lower (460):
LRRC47, RAB1A, TIMP2, DKK1, ZNG1A, SOD1, CLDN1, RFC4, DNMT1, STK24, CS, RPL36AL, IL7R, ATG3, HMMR, HTATSF1, AHSA1, NUCLEOLIN, EED, NOP58, UQCRB, TMEM167A, HMGCR, CTTN, ACTN1,
MRPS24, DAP3, EMC2, SEC61B, ALDH3A1, YWHAQ, PDIA6, MLF2, MT1H, TJP1, TM9SF2, NCBP2, TMEM123, SLC38A2, PAICS, EFR3A, CDK4, AJUBA, TIMMDC1, CAST, FST, SNHG8, POLR2K, NEDD8, PERP,
C19orf33, MX1, PDLIM1, POLE3, CD81, HMGN1, RPL7L1, DAD1, AQP3, KARS1, COA6, GOLPH3, RPS13, MAL2, GMNN, MRPL40, LAPTM4A, DEK, RHOBTB3, TBCA, OSR2, CYFIP1, TMEM258, TPX2, TM2D2,
KPNA2, HSP90B1, ERO1A, MT-ND4, TMEM14B, NDUFB5, MRPL33, MT1HL1, SYPL1, EIF4A2, ANP32B, PCBP1, ZDHHC7, MRPL51, S100A8, RBX1, TDP2, CWC15, TXNDC12, HSPE1, ERH, MYBL2, PSMB6, TOMM20, CD24,
RPL11, SCHIP1, MRM3, NAP1L1, MEA1, PEG10, CDKN3, HEXB, TMSB4X, NDUFAB1, ATP5ME, TCEAL4, NUCKS1, MCM3, HNRNPAB, MSMO1, SDHAP1, FABP5, CBX3, IFITM1, HNRNPH1, CMSS1, BASP1, MTCH1, H2AZ1,
CCT6A, ZMAT2, ITM2B, GABARAP, MYD88, MRPL15, CAV2, MIR1244-3, SRP9, PI3, SEM1, CASP4, G6PD, ISCU, SLC1A3, PSMG2, EDF1, TOMM7, RND3, HSPA5, MFAP1, PLK2, PLP2, ASS1, RPS25,
CRYBG1, BIRC2, HAT1, CYCS, TOMM6, NDUFA13, S100A6, HMGN3, LAMP1, VOPP1, DKC1, TRIP13, EPS8, TRIM44, LOC100505584, BEX3, KRT5, ADH5, LASP1, H1-0, HNRNPR, HSBP1, TXN, CDC42EP3, UBE2E3,
CHCHD10, TTC19, ATP5MK, SLBP, HLA-C, GNPNAT1, TMBIM6, TMBIM4, PTGES3, PLAT, S100A11, MT-ND2, DLD, RACGAP1, EIF3D, PRC1, GEMIN4, MDH2, TNFSF10, EZR, RPS14P3, CYP24A1, ID3, RPS26, ARPC3,
HLA-A, COTL1, IFITM2, METTL5, POLR2B, ASH2L, TMA7, QARS, ZWINT, KTN1, TOMM70, PSMB4, H19, CKS2, ILF2, RPS4X, RNPEP, RGS2, ACO2, RPL6, LAMB3, JTB, SLC25A6, TPI1, PDHX,
TUBB3, PSMB9, DNAJA2, PALLD, APIP, F8A1, GLOD4, OIP5, PSMA3, MMADHC, LRRC8A, UBE2L6, TCEAL9, MORF4L1, PPIB, F3, OST4, THOC3, P4HB, FOXQ1, CLDN11, PPT1, GGCT, HNRNPA3, MALL,
NDRG1, TMEM45A, MRPL11, ALG8, TMX1, SNAI2, SDHA, TMED10, TOMM34, GTF2IP1, TBC1D2, NARS1, MRPL3, TRA2B, AMOTL2, RPL5, PSMB8, UFD1, CCNB1, LSM1, ATP6V1D, WBP11, FEN1, IFIT1, BAG3,
SAMD9, CDH1, HMGB2, GLUL, DDX5, ITGAV, LMO2, ADNP, PTMAP5, EIF4H, IRS1, LCN2, SCGB1A1, GNG10, ATP5MG, ADAR, PLSCR1, H3P6, DDR1, EIF3E, PRR13, ATP5F1E, PSMB7, ZFP36L2, CSTB,
NHP2, FJX1, MTHFD1, COXFA4, SERINC1, SUB1, HNRNPK, FIS1, CCN1, GALNT7, ANXA1, LAMB1, DBI, YTHDF1, ANXA5, SNRPG, CCND1, PRRG4, IDH1, NDUFS6, NSA2, FXYD3, PTTG1IP, DDX21, BLCAP,
MCM7, LAPTM4B, NPTN, CCT2, SNRPF, NAA50, CCN2, GABARAPL2, SLIRP, AKR1B10, CTSC, DNAJB11, COMMD8, LAP3, RPL26, TUFT1, H4C3, ACTR3, TMEM14C, SKA2, RPL14, ATF4, EEF1D, SPCS1, MTIF2,
MRFAP1, UQCRC2, FYTTD1, UQCR10, ACAT2, POLR2E, ACSL1, HNRNPA2B1, GSS, EPCAM, PARP2, PSMA4, PCLAF, NCOA4, PLS3, SEC11A, IFIT3, AMIGO2, SRP14, NGRN, NAE1, YAP1, CEBPZ, RTRAF, C1QBP,
DSP, S100P, VDAC1, CARD16, NDUFB1, SRSF9, TAF7, SCAF8, RBBP7, UCA1, EIF3I, KPNB1, COX7C, SAT1, YWHAZ, H2BC12, CASP1, VBP1, DLST, MMP7, EBPL, CTSV, WDR45B, EEF1B2, SMIM26,
ARF4, FTH1P5, RAB25, CTNNAL1, PARK7, ANLN, PSMC6, LOC100129361, ANXA2P2, CCT3, TMEM185B, TRMT5, DHCR24, MRPL32, DPM1, SUMO3, MORF4, ZFAS1, PRDX5, AKR1C3, RPF2, SRSF5, MAPRE1, FAM220A, TES,
RPS20, CSDE1, S100A9, NMI, GTF3C6, RPL27, S100A16, BOLA2, SETP4, CTNNA1, SPCS2P4, MRPL10, PDCD10, STARD7, MRFAP1L1, CENPW, SDC4, FXYD5, RARS1, SNRPD3, POP5, RPL22L1, SUMO2, HMGB1, RRM1,
CIAO2A, DDB1, MRPL16, DLGAP5, NDUFS5, IFITM3, COL5A2, ITGA2, MT1E, UQCRH
